Organism: Homo sapiens
Source: Enrichr library LINCS L1000 Chem Pert Consensus Sigs
Set type: genes differentially expressed after treatment with a drug or compound
Resource: https://maayanlab.cloud/sigcom-lincs/#/Download

Up-regulated or higher (246):
CPB1, LRP8, GRWD1, EN1, C1QA, HYOU1, NLK, NPRL2, SPHK1, PFN2, SNX5, SNX10, EIF4G1, CHI3L1, DTX4, KIF23, CHEK1, ATP13A3, CXCR2, FAH, KIF20A, ODAM, GINS2, AGPAT5, ADA,
ADAM10, IFI30, CA12, STAU1, ANPEP, ALOX15, PDIA4, SBNO2, HSPA8, GCLM, EDEM3, VBP1, CCL18, TFF3, NSDHL, OTULINL, WIF1, GPI, EPB41L4B, ACAA2, SPP1, NGRN, PLAAT3, UBE2G1, MAOA,
MRPS30, UCK2, MAGEA12, PI3, KPNA3, CERS2, CLDN10, ADM, MEF2A, TRIP13, RRS1, TUBG1, MAGEA3, FCN3, FNDC3B, GNE, NDUFV2, ATP2A3, NKX3-1, ABCA1, ATP6V1D, IDH2, RHOB, MT1E, RSF1,
ZDHHC13, BIK, PDE2A, GLUL, MT1HL1, PRR7, HMOX1, ACAT1, SPRR3, APMAP, FCGR3B, IPO13, PARVB, C1QB, RPA1, MTUS1, CCR5, SERPINB3, CANT1, SYNCRIP, CALR, NQO1, GOT2, SLC39A8, CRCT1,
PRC1, PCNA, NCAPH, HBB, CEP55, GAB2, ATP9A, MUC5AC, UCP2, QKI, PLK1, PHLPP1, POU2AF1, VWF, GOLGA4, PTHLH, PAFAH1B1, STX3, SNRPB, ATP6V0E2, MT1X, CA2, PCLAF, ALDH8A1, SEC14L1,
GNAS, SERPING1, MT1G, DKC1, NT5DC2, TGFA, STATH, IMP4, FADD, CD9, MARCO, HSPA6, RIF1, IRF2, KCTD14, ADCY9, PLEKHB1, GALNT6, PPP2CB, AUTS2, ART3, USP10, YWHAE, LAP3, MTCL1,
CPD, UGP2, CCR1, CXCL5, MT1H, EMC6, CEP170, SLCO4A1, KRT6A, AGPS, TBL1XR1, VSIG4, GSTM2, PLA2G2A, GCA, LARS2, HBS1L, IRAK1, POLR2E, MCTP2, MKNK1, SPR, SAP30, PKM, TIMM8B,
RFX7, PPAT, CTSC, ADAM9, PDE3B, CADM1, IL1R2, PAK1, PRKX, UNC13B, LAG3, SDAD1, HK2, KPNA4, IMPA2, VPS72, EIF5, CRABP1, DNAJA3, MS4A6A, KCNJ15, PROCR, FMO3, THAP11, CD163,
ACSL4, FZD2, CLEC2B, RSU1, GSTM1, TXNDC9, CTSZ, AKR1C3, TASOR2, GALNT14, JCHAIN, PPP2R2A, MTHFD1, STARD7, MAGEA6, AGAP1, SPRR2B, MAP3K7CL, CYB5R2, PLAC8, MUC5B, ISG20, RGS13, BPIFA1, F12,
HHEX, S100A8, PDK3, RRBP1, MT2A, MAGEA1, BUB1, DAZAP1, ZNF232, TFAP2A, KRT23, ALG8, TMEM70, ZCCHC2, MSANTD2, IKBKE, SPRR1B, PODXL, CASP2, CES1, WASHC5

Down-regulated or lower (242):
GREM1, WT1, CYP1B1, MDK, STK10, EDNRA, CREB3L1, FNBP1, NR4A1, NBL1, TMOD1, DES, RAD23B, MAN2B2, HLA-DPA1, KLK3, ESR1, PIK3CA, BEX3, CTDSPL, PCDH9, COLEC12, MX1, CACNA1D, ALDH1A2,
ZNF331, PSAT1, RGS4, PPP2R3C, P4HA1, NUPR1, KLF6, SCG2, CDH1, NME4, TFPI2, RCAN1, COL6A3, TARP, IKZF1, ACSL5, MEIS2, FCN1, DUSP1, PLSCR3, TFRC, CTSG, TES, STEAP1, LGALS3,
ANXA6, ERAP2, NID2, IGF2BP3, SCGB1D2, ABAT, MATN2, NDN, MARCKS, CKB, ATF3, SEMA5A, GUCY1A1, IFI27, TMC5, CYP4B1, SLC39A4, THBS4, GGA1, FBLN1, ZNF423, CLASRP, CDH11, VEGFA, NAP1L1,
DIRAS3, CRISPLD2, RAMP1, TUBB2B, PDK4, PRPF4, ETS2, NPY, KLF10, PEG3, ZFPM2, CIAO3, AGR2, PHF1, REEP1, CNTN1, BIRC7, FBLN5, CXCL12, ZNF266, AEBP1, CCN1, COL21A1, HEPH, ID3,
ARHGAP6, LRRC17, SERPINE2, DDIT4, GDF15, SCGB2A2, CACNA1A, CEACAM1, ABCG2, COL3A1, ISG15, IFI44, CDC42EP3, SFRP4, SERPINB9, GUK1, STUB1, BRD4, RGS2, SRPX, TSPAN8, TCEAL2, RAI2, COL9A2, DLK1,
OGN, GEM, COL11A1, CHP1, OSR2, BPHL, IGF1, PTGER3, APOA1, EIF3E, IFI44L, SCUBE2, PTCH1, SOX17, PENK, PDLIM3, PID1, PCCA, TMPRSS2, AZIN1, CDC45, COL1A2, TSPYL5, FILIP1L, MPDZ,
SPARC, JOSD1, INHBA, SLC1A1, GPC3, CTSK, PPP3CA, RHOC, PAGE4, NR4A3, PTN, GPM6B, GNG12, IFI6, ZFP36L1, FGFR3, BTG1, ACSF2, SYT17, ECM2, MMP11, OLFM4, TAOK3, NR2F1, VPS28,
PAMR1, CCR7, SMARCA1, PTGDS, ADD3, LEF1, ID4, KLK2, PRKCB, APOLD1, CD81, THBS1, CPM, PER1, SRRM2, GRB7, IL7R, DUSP5, PDGFD, ANXA1, SNAI2, MAP9, PLAT, CTH, CNN3,
SPRY4, AHNAK, NT5E, FMO5, SERPINB6, KRT81, NUP85, SPRED2, PDGFRA, CD99, AMDHD2, TCEAL9, TIMP3, ARID5B, RNF144A, E2F2, IRS2, PRKCA, SFRP1, SERINC5, AREG, SCGB2A1, GJA1, CALD1, DSP,
EGR3, APOD, OVGP1, ARL4A, ITM2A, ATF4, NR4A2, FBXL12, TRAF4, FXYD6, NAP1L3, AMT, TGFBR2, CHAC1, LRRN3, TXNIP, DCN

Gene list: FU-JMBII113B
